# GNRHR

Organism: Homo sapiens
Source: Enrichr library LINCS L1000 CRISPR KO Consensus Sigs
Set type: genes differentially expressed after knockdown, knockout, mutation or overexpression of the named gene
Resource: https://maayanlab.cloud/sigcom-lincs/#/Download

Up-regulated or higher (245):
ABCB1, ABCG2, ABHD4, ABLIM1, ACE2, ADD3, ADIRF, AKAP12, AKR1B10, ALDH1A1, ALDH3A1, ALDH5A1, AMDHD2, ANXA1, ANXA11, AOC1, AQP3, AREG, ASAP2, ASS1, ATF3, ATP9A, BAMBI, BASP1, BMP2,
C1S, CA12, CA2, CALB1, CARMIL1, CD55, CD79A, CDH17, CDH2, CDKN1A, CDR2, CEACAM1, CEACAM5, CEACAM6, CEACAM7, CFB, CHPT1, CLCA4, CLCN3, CLIC3, CLIC5, CNOT4, CRCT1, CST7, CX3CL1,
CXCL1, CXCL13, CXCL2, CXCL3, CXCL5, CXCL6, CXCL8, CYP1B1, DAXX, DDIT4, DEFA5, DEFA6, DKK1, DNAJA3, DNAJB9, DNAJC6, DPEP1, DRC9, DSG3, E2F2, EDN3, EIF2S3, EIF5B, ETHE1, ETNK1,
FABP1, FAM171A1, FBXO11, FGFBP1, FGFR3, FIS1, FKBP11, FNDC3B, FOSL2, FXYD3, GALNT1, GALNT7, GHITM, GNAS, GPA33, GPD1L, GPRC5A, HEPH, HMGCS1, HSPA1A, HSPA2, HSPH1, ID1, IER3, IFI27,
IFITM1, IGFBP2, IL1B, IL1R2, IL1RN, IL33R, IRS2, ISG20, JUND, KCNJ16, KDM5A, KLF4, KLF5, KLK10, KRT13, KRT14, KRT16, KRT20, KRT6A, KRT6B, LAMP3, LCN2, LGALS4, LPCAT4, LRP4,
MAB21L2, MALL, MAP1LC3B, MAP4K4, MEP1A, MINK1, MMP3, MRPS16, MSMO1, MT1E, MT1F, MT1G, MT1H, MT1HL1, MT1M, MT1X, MT2A, MVP, MXI1, MXRA7, NCOA4, NFIL3, NOP53, NTRK2, OLFM4,
P2RX5, PAX5, PCSK5, PDZK1IP1, PENK, PI3, PIK3IP1, PIP5K1B, PLK2, PON2, POU2AF1, POU4F1, PPBP, PPIF, PPP1R15A, PPP3CC, PRAME, PRKCA, PRSS3, PTHLH, PTX3, RABAC1, RAI14, RBM34, RCN1,
REG1A, REG3A, RGS13, RHCG, RNPS1, ROBO1, RPL14, RPS26, RUNX3, S100A10, S100A12, S100A14, S100A7, S100A8, S100P, SAT1, SCEL, SEMA3B, SERPINB1, SERPINB2, SERPINB3, SERPINB4, SERPINB5, SERPINI1, SFN,
SHISAL1, SI, SIK1, SLC16A1, SLC26A3, SLC39A14, SLC39A4, SLC4A4, SLC6A14, SLC7A1, SLPI, SMC1A, SOX9, SPINK4, SPRR1A, SPRR1B, SPRR2B, SPRR3, SPTBN1, SSR4, STC2, STK39, STN1, STOM, SULT1C2,
TAC1, TBX3, TCN1, TGFA, TGM2, TIMM22, TM4SF1, TM4SF20, TMEM59, TNFAIP3, TOX, TRIM16, TRIM29, VAT1, VPREB1, WIPI1, XK, ZC3H12A, ZFP36L2, ZNF165

Down-regulated or lower (240):
ACAD8, ACSL1, ACTC1, ACTG2, ADCY1, ADGRF5, AEBP1, AGR2, AIF1, AKR1C1, AKR1C2, ANXA6, AP1S2, APOD, AR, ARHGDIB, ASGR2, ASPN, ASRGL1, ATP8B1, AURKB, BARD1, BCHE, BIRC5, BNIP3,
BPHL, C6, C7, CASP2, CCL2, CCN1, CCR1, CCR2, CCR5, CD14, CD163, CD300A, CD33, CD36, CD4, CD84, CD99, CDC42EP3, CILP, CIT, CLEC2B, CLEC7A, CNPY3, COL1A2, COL3A1,
COL6A3, COL9A2, CP, CPVL, CREB1, CTNNBIP1, CUEDC1, CX3CR1, CXCL10, CXCL9, CYBB, CYP2A6, CYP39A1, DAPK1, DCN, DDX3Y, DEGS1, DHDDS, DHFR, DLC1, DPYD, DSE, EIF1AY, ELN, ENPP1,
ERBB3, ESR1, ESRP2, EXPH5, FADS2, FASN, FBP1, FBXL5, FBXW12, FCGR2B, FCGR2C, FEN1, FGL2, FN1, FRS2, FRZB, FXYD6, GGCT, GLO1, GNA15, GNMT, GPC1, GRB14, GSTA4, GSTT1,
HAMP, HAUS2, HELLS, HIP1, HLA-DPA1, HLA-DPB1, HLA-DQA1, HLA-DQB1, HMGB3, HOXB2, HOXB6, HS2ST1, IFI44, IFI44L, IGF1, IL10RA, IMPA2, IPO9, IRF8, ITM2A, KCTD12, KCTD14, KDM5D, KIF14, KLHDC3,
LAPTM5, LCP1, LDOC1, LMNB2, LST1, LY6E, MB, MEIS2, MGP, MLPH, MMP2, MOXD1, MS4A6A, MXRA5, NBPF10, NCOA3, NFATC3, NID1, NID2, NNAT, NOTCH2, NOTCH2NLA, NPIPB3, NREP, NRP1,
NTAN1, NVL, PAFAH1B1, PBX3, PCGF3, PCLAF, PCP4, PDGFRA, PDLIM3, PDLIM5, PER3, PHGDH, PHTF2, PLIN1, PLN, PON3, POSTN, PPFIBP1, PPP1R14B, PPP2R1B, PRDX2, PRKAR2B, PRKCB, PRR11, PSRC1,
PTGER3, PTP4A3, PTPRN2, RARRES2, RBM3, RCAN2, RDX, REC8, REEP1, RHOBTB3, RNASE6, RPS4Y1, RTN1, RXRA, S100A4, SAMHD1, SCGB2A1, SCGN, SDHD, SELENOP, SERPINF1, SIX1, SLC29A1, SLC39A6, SLC43A3,
SLIT2, SNX10, SNX7, SPIN1, SPRY1, SRPX, SRSF7, STEAP3, STK10, SUMO3, SYNJ2, TAGLN, TARDBP, TBC1D9, TDO2, TFAM, TGFB1, THBS2, THBS4, THY1, TIMM17B, TIMP3, TLN1, TLR2, TMEM123,
TMEM14A, TMEM176B, TMEM63A, TMPRSS3, TMSB15A, VANGL1, WASHC5, YME1L1, ZBED5, ZBTB20, ZC2HC1A, ZFPM2, ZNF124, ZNF160, ZNF611
